Gene list: MCF7 PELITINIB 100NM 24H
Species: Homo sapiens
Database: Enrichr library Sciplex Drug Perturbation Signatures 2025
Set type: genes differentially expressed after treatment with a drug or compound
Resource: https://jaspar.elixir.no/

Up-regulated or higher (497):
ABAT, ABCA10, ABCA5, ABCC5, ABTB2, ACIN1, ACSF3, ADAMTS19, ADCY1, ADCY6, ADCY9, ADGRL1, AGK, AGPAT3, AGR3, AK1, AKR1C2, ALCAM, AMOTL1, AMZ1, ANK3, ANKRD13D, AP1B1, AP3B1, AP5S1,
ARF1, ARFGEF1, ARHGAP11A, ARHGAP12, ARHGAP24, ARHGAP5, ARHGEF28, ARID1A, ARID1B, ARID2, ARL3, ARMC9, ARMH4, ARRDC1, ARSD, ASXL2, ATIC, ATMIN, ATP13A2, ATP5F1E, ATP6V1A, ATP8A1, ATRNL1, BAG3, BAZ2A,
BCAS3, BCAS4, BCKDHB, BCL2L1, BIRC6, BLVRB, BRAF, BST2, BTRC, CA12, CACNG4, CADM1, CALCR, CAMK2D, CAV1, CCDC148, CCDC170, CCDC186, CCDC93, CCSER1, CCSER2, CD44, CD9, CDC27, CDC42SE2,
CDC5L, CDH18, CDV3, CELSR1, CEMIP2, CENPX, CERS2, CERT1, CGGBP1, CGN, CHD6, CHKA, CLDN7, CLIP1, CMBL, CNBP, CNKSR3, CNNM4, COP1, COXFA4, CRYBG1, CSAD, CSNK2A2, CTNND2, CTSA,
CXXC5, CYP20A1, DCAF5, DCDC2, DCP2, DDX1, DDX46, DDX5, DDX60, DENND4C, DIAPH2, DLG1, DLG5, DMWD, DMXL1, DNAJC1, DNASE1, DNASE2, DSTYK, DTD1, DUSP16, ECHDC1, EEA1, EIF2AK2, ELAPOR1,
ELF2, ELOF1, ELOVL2, ELOVL5, ELP2, ENTREP1, EP400, EPB41L4A, EPHA4, EPHA6, EPRS1, EPS15, EPS15L1, ERBB4, ERP44, ESR1, ESYT2, FAM168A, FAM177A1, FBXW4, FDPS, FGFR1OP2, FHIP1A, FHIT, FIGN,
FLNB, FNBP4, FOXP1, FREM2, FXR1, FYCO1, FZR1, G3BP1, GABPB2, GALNS, GATA3, GATAD2B, GDE1, GFRA1, GIPC1, GLCCI1, GNAS, GOLGA3, GPATCH2, GPC6, GPHN, GPR137C, GPRC5A, GREB1, GREB1L,
GRHL2, H2AC6, H2BC15, H2BC5, H4C8, HEATR5A, HEBP2, HERC1, HEXA, HIVEP3, HLA-E, HOMER2, HSPA8, HSPB1, HUWE1, ICA1, IFI6, IGFBP2, IGFBP4, IGFBP5, IP6K2, IRS1, ITFG1, ITPRID2, ITPRIP,
JAK1, JAK2, KANK2, KAT6B, KCNK1, KIAA0319L, KIAA1191, KIF13A, KIF21A, KPNA1, KRT18, KRT19, KRT8, KSR2, LARGE1, LARP1, LDHD, LGALS12, LLGL2, LMBR1, LNPEP, LNX2, LPGAT1, LPP, LRBA,
LRCH3, LRP1B, LRRC58, LURAP1L, LUZP1, LYPD6, M6PR, MACC1, MACROD2, MAGED1, MALRD1, MAML3, MAN1A1, MAPK10, MAPK6, MARVELD3, MAST4, MAVS, MBD5, MBOAT1, MBTD1, MCC, MCCC2, MCPH1, MDGA2,
MECOM, MEIS1, METAP2, MGST1, MIA2, MICU1, MINDY1, MKNK1, MKNK2, MLPH, MMP16, MORF4L2, MRFAP1, MTCL2, MTSS1, MTUS1, MUC1, MVP, MXD4, MYO9A, MYOF, N4BP2, N4BP2L2, NAPG, NBEA,
NBR1, NCAM2, NCKAP5, NDUFB4, NDUFS1, NECAB1, NEK7, NEMF, NFE2L1, NINJ1, NIPBL, NMD3, NMT1, NPAS3, NPC2, NPEPPS, NPNT, NRCAM, NRG3, NRIP1, NUDCD1, NXNL2, OAS3, OAZ1, OS9,
OSBPL8, P4HB, PARD3B, PARD6B, PATJ, PAWR, PCSK2, PCYOX1, PDCD4, PDE4D, PDE8A, PDS5B, PDZRN3, PERP, PEX11A, PGM2L1, PGR, PHACTR4, PHF21A, PHGDH, PIAS1, PIK3R1, PIKFYVE, PIP4K2A, PKIB,
PKN1, PKP4, PLA2G12A, PLCB4, PLD3, PLEC, PLEKHA7, PLIN3, PLOD2, PLXDC2, POLD2, PPIC, PPIF, PPM1H, PPM1L, PPP2R1A, PPP3CA, PPT1, PRDX1, PREX1, PRKAR2A, PRKG1, PRMT3, PRSS8, PRXL2A,
PSD3, PSMA3, PSPC1, PSPH, PTK2, PTMA, PTMS, PTPN1, PTPN21, PTPRF, PTPRG, PUM2, R3HDM2, RAB1B, RAB30, RAB6A, RABEP1, RACK1, RAD23B, RALGAPA1, RALGPS2, RAMP3, RAPH1, RARG, RDX,
RGS6, RHOBTB3, RICTOR, RIGI, RMND1, RNF115, ROCK1, RPL23, RPL36AL, RPS12, RPS15, RPS16, RPS3, RSRC2, RTN3, RTRAF, RXRA, S100PBP, SACK1B, SAE1, SASH1, SCAF1, SCAF4, SCUBE2, SEC22A,
SEC24D, SERINC2, SERINC3, SFXN2, SFXN5, SGCG, SGMS1, SH3BP5, SH3GLB2, SIAH2, SIKE1, SLC24A3, SLC25A1, SLC25A25, SLC26A2, SLC38A1, SLC38A2, SLC39A6, SLC71A2, SNRNP200, SNTB2, SOS1, SPART, SPDEF, SPINT1,
SPOPL, SPTSSB, SRGAP1, SRPK2, ST6GALNAC2, STARD13, STAU2, STC2, STK38, STPG2, STYXL1, SUFU, SULF2, SULT2B1, SUMF1, SUMO2, SUSD6, SYCP2, SYMPK, SYTL4, TACC1, TACSTD2, TAPBP, TBC1D5, TBC1D9,
TBL1X, TENM3, TESK2, TLK1, TM9SF2, TMBIM6, TMEM117, TMEM135, TMEM64, TMOD3, TNPO2, TOB1, TOMM7, TOR1AIP1, TPD52L1, TRPC4AP, TRPS1, TTC17, TXNIP, TXNRD1, UBAP2L, UBB, UBE4B, UGCG, USF3,
USP12, USP8, VGLL4, VMP1, VPS13C, VPS41, VPS45, WAPL, WIPF1, XBP1, XPR1, YAP1, ZBTB41, ZBTB7A, ZFHX3, ZFR, ZKSCAN1, ZMYM4, ZMYND11, ZNFX1, ZNRF1, ZSWIM5

Down-regulated or lower (499):
BRCA2, PABPC1, AHCTF1, CDC14A, NUP210, CERS6, HP1BP3, DNPEP, ADAM17, APPBP2, PMEPA1, RPS6KB1, SIN3A, STK4, LDHA, UBE2K, CCDC47, ETFA, USP36, SMG6, RALGPS1, TFRC, NDUFAF6, ARHGDIA, RPS6KA3,
MAP4K4, CSDE1, RPS19, PDIA6, RFWD3, TTC27, BMPR1A, SLC7A1, CMSS1, SLC1A5, CRK, LIMD1, TMSB10, FAF2, CALR, AGO2, EMP2, TCF25, OLA1, ZNF292, ANKRD28, LDLRAD4, ANKRD26, DSPP, MAP4K3,
ARSG, PDCD11, PKM, WEE1, MSI2, ASCC3, RAD51B, MAP3K5, RNF121, YWHAE, NAV1, TRIO, ACACA, HDLBP, PBX1, TMEM205, BTBD1, MAP4, DOP1B, ATL2, EIF4G3, CSE1L, METTL15, EIF4B, PLEKHF2,
GNPDA1, FLNA, RALY, SLC39A9, XPO5, CDC42BPB, STX8, HMCN1, USP32, SERINC5, ADGRG6, NSD2, ATXN7, CREBBP, CCDC85B, ITGB6, CPT1A, TIAM1, SFPQ, BTBD7, SDK1, CCT3, NECTIN2, RASA2, RABL6,
ZNF652, KNOP1, PPM1E, SNX6, GSPT1, MED13, PPM1G, VRK1, ZFP36L1, S100A10, FOXK2, PSMD12, ATP2B1, TTC3, XPO7, AZIN1, TET2, UBE2H, TBCD, GPSM2, THSD4, IQCB1, SYTL2, ACTG1, AP2S1,
KRT80, TMPO, RPN1, NCOR1, ARIH1, TASOR2, BICDL1, ZNF394, FAM120B, XXYLT1, GPR107, DIP2B, PIK3CB, INO80, TGOLN2, PUS7, CENPP, SQSTM1, AQR, TRRAP, TMEM150C, RPS2, NRP1, ASXL1, SNX5,
TPX2, CSTPP1, EIF4G1, BRIP1, PPM1D, ALMS1, ATF7IP, RASAL2, CLTC, ARHGAP1, VCP, RLF, CHD4, YY1, CAPZA1, YBX1, BAZ2B, TJP1, SMARCA2, ABHD2, NOTCH2, NSMCE2, NEBL, ABR, UBE2D3,
ACTR2, ECPAS, SMAD3, SPTAN1, EPCAM, RBM25, RPL31, GSE1, FANCI, LRPPRC, ANO6, MICU2, AFAP1, KCNMA1, PIGM, KPNA2, ACSL3, RBPMS, JARID2, TAF15, RPS8, KDM5B, SET, SERPINA3, FUT8,
SCARB1, RHEB, INSR, PBX3, MTA3, UBE3C, RPL4, AKAP8L, ORC5, MIS18BP1, DFFA, RMDN1, B4GALT1, FANCA, STMN1, DNAH14, SLC25A21, CST3, RPL15, KDM3B, CNOT2, RERG, ITGB4, MACROD1, BCAP31,
CYRIB, ARPC2, PACS1, FBXO11, TUBA1B, PARD3, PTGES2, SIPA1L3, CUL3, APBB2, DIAPH3, TCERG1, SEPTIN9, SYT12, STK10, PPP2R5E, TRAP1, DIP2C, CDK13, ATP1A4, RPS29, KCNK6, IMMP2L, ARFGEF3, ZFAND3,
NOL10, TUBD1, DLGAP4, SERPINA2, NIPSNAP1, ADAM10, SPPL3, FANCD2, FAM193A, MKI67, SH3BGRL, NPLOC4, SLC35F2, GPATCH8, RPL29, ATP9A, GNAQ, SSR2, HNRNPA1, RAB22A, UBE2E1, SPIDR, RPL13A, PRKRIP1, ZBTB1,
DSTN, PSMD6, CCND1, RPS14, TUBB, DNAJC22, CUX1, SIDT1, GALNT10, NALF1, ZNF609, FOXK1, PRRC2B, KYNU, EIF3A, FAM193B, MYO1E, ST3GAL3, CLSTN2, MSH2, GAREM1, CYBA, SEMA3C, PTPRK, PRIM2,
LONRF2, MYO1B, PTRH2, PLCD3, ACTN4, SCD5, TSEN2, PRKCSH, ZNF800, AHNAK, SMURF1, KPNB1, COG5, EIF3B, IPO4, RPL37A, PDS5A, SEC61A1, RBL1, NEO1, DGKH, AGAP1, TRA2A, NOL11, HSPD1,
ZFP36L2, CELF1, HSP90AA1, MTHFD1L, DNAJC7, ZCCHC7, KIF3B, RTN4, GNA14, INPP4B, NSD3, BMP7, URB1, HDGFL3, NT5C2, RPLP2, MAP3K20, ESRP1, ZER1, NUDC, XRCC4, TOP1, ARID4A, CBFA2T3, MARCHF7,
TRAPPC8, CDYL, FCF1, DNMBP, PCNX2, JPT1, PCDH7, RPL23A, ACTN1, RRP1B, RPS4X, TMEM51, SLC9A7, RPL7A, TPD52L2, ANKRD11, ILF2, GLRX3, PITPNB, RC3H2, TRUB2, SLC6A4, PPFIA1, FOXJ3, ARID5B,
BCAS2, DHDDS, TANC2, LDLR, RPL27A, SETD5, THOC2, EIF6, PAPSS2, HLCS, BCR, GRB2, RPS17, PRPF3, CASK, SPRED2, UBR5, ARHGAP10, CNNM2, NHP2, ENPP1, UBC, FGF13, NF1, GAS2L3,
RPLP1, XRN2, MAP2K4, ARMH3, TPT1, MGA, RPL11, CANX, STRN, ATXN2, UBE2D2, KDELR2, IFI27, CTNNA1, EYA2, PHYKPL, TPI1, BRCA1, IQANK1, DPP8, SLTM, MED13L, TNPO1, RPL28, LCOR,
ZNF638, ETF1, YDJC, MRPS35, DHX9, CUL2, HDAC8, SACK1H, IGF1R, GATAD2A, DENR, MRTFA, BRK1, KLHL8, RDH11, AREG, ZMYND8, ATAD2, H1-10, MRTFB, RAB31, MAP7, ERBB3, SENP6, ERCC3,
NOP58, SPTBN1, PRKDC, POTEF, MDN1, MCM7, MAL2, RUNX1, FANCC, STAU1, RPS23, HEATR6, RIPOR3, MTDH, FEM1B, RBM15, PTPRE, ATE1, THADA, GAPDH, DNASE1L1, RPL12, BLTP2, GID8, SSR4,
SON, USP9X, ABCC3, GTF2IRD1, ETV6, EEF1A2, RPL38, SMIM14, SMG5, XPO1, DNAJC11, NCOA3, TFF1, PRR11, DNM2, RPS25, MPHOSPH8, SIK3, FN1, HECW2, FMN1, PTPRA, PTGES3, BAIAP2L1
